Gene list: CPC017 A549 6H-rs 17053 hydrochloride-10.0
Species: Homo sapiens
Database: Enrichr library LINCS L1000 Chem Pert
Set type: genes differentially expressed after treatment with a drug or compound
Resource: https://clue.io/

Up-regulated or higher (75):
BRD3OS SNCA CDC42 ITGB1BP1 ADRB3 NOTCH1 CLTA ADH5 TGFB2 ZNF821 MAPKBP1 BIRC2 CYP2W1 NAXD LSM14A CDC14A CFAP68 PWP1 CHRDL1 PROS1 COL1A1 CFAP45 APBA1 KIRREL1 ARHGAP12
ALG12 PTK2B CYP1A2 CLPX ATP6V0E1 ASRGL1 DICER1 CIZ1 EHD2 ABCA4 CAPN6 CASQ2 FKBP1A GNB5 MLEC PNP CEP76 TJAP1 CR2 ITPR1 MARS1 EIF2S1 CD40 TRIM13 IDUA
ABI2 GFAP BHLHE40 FBXO24 NFATC3 ANK1 CDH3 ERG28 COPS7B EPS15 CCL25 DIPK2B PIGF ITGA4 CDC20 ABL1 IGHM APOBEC3A BMP3 CBLL1 MSH6 EP400 OR10J1 C2CD5 ADCY9

Down-regulated or lower (36):
PLSCR2, EED, CALM1, PLXNA1, ICOS, CCNF, RFX1, PLXDC1, IDH2, EHD1, BBS4, ARHGAP25, DPY19L2P2, PTPRK, AURKA, CHI3L1, AP1S2, AHNAK, DNPH1, GRIN2C, CD93, ADAMTS2, SLC22A1, SH3BP5, ERG,
CENPN, DR1, MELK, ADCK2, GCAT, GIP, SSTR3, EIF1AX, KNOP1, XBP1, ARID5B
